Organism: Mus musculus
Source: KnockTF
Method: differential expression after knockdown or knockout of a transcription factor or cofactor; direction is not given

Most changed genes, in the source's order (500):
Rnf19a, Kel, Vmn1r124, Gm1527, 4933404G15Rik, Calcb, Cd209g, 1700025N23Rik, Spink7, Tlr3, Skint2, Sult2a2, Or5p76, Spaca3, Foxa1, Rin3, Or5au1, Gm5934, Fabp6, Parp14, Psma8, Or2a25, Ccdc70, Or8s2, Or5g29,
Or8k39, Pdcd1, Itgb4, Sox14, Tex15, Npm3, Cer1, Ccdc141, Odf1, Rerg, Or5ae2, Psd4, Foxb2, Ferd3l, Egr3, Or5w10, Or10ak11, Saa2, Vmn2r7, Tsga10, 4931419H13Rik, Shisa9, Sh2d1b2, Tas2r138, Or6b9,
Cyp11b2, Or10ak16, Ncr1, Gk2, Dsg2, Pck1, Rbm11, Kcnn1, Cntn5, Omp, Ch25h, 5031410I06Rik, Zfp526, Agmo, A930016O22Rik, Adarb2, Or2a12, S100a14, Or6k6, Or7a42, Spats1, Hdgfl1, Gm10432, Slc22a12, Vmn1r67,
Naif1, Stk32c, Slc2a7, 4930519F24Rik, Mmp13, Oprk1, Tex101, Astl, Rgs14, Slc26a9, Tnfsf14, Lrrc63, Macc1, Cntn1, Fbp2, Or2d2, Mageb5, Cd207, Or56a4, Or52m1, Ttc36, Or10ak7, Gm20554, Ptpn7, Tex56,
Or6e1, Or2w2, Extl1, Tssk2, Prss42, Or52e18, Kcns1, Gm4489, Fscn2, Upk3b, Gpr151, Bsx, Or52ac1, Ccdc27, Cyp4f14, Fam151a, Syce3, Krt77, Or51a10, Or13j1, H2-M9, Apobec2, Defb36, Or1r1, B3gnt8,
Kap, Mybpc3, Sectm1b, Zfp42, Vmn2r120, Kcnt2, Ivl, Khdc1c, Stoml3, Mchr1, Elmo1, Rxfp4, 3110009F21Rik, Prm1, Shank2, Ciroz, Or2p2, Ostn, Nr1i2, Zdhhc15, Cyp26c1, Cyp4f15, Ffar2, D130009I18Rik, Slc49a3,
Amelx, Ces1c, Spag11a, 1700100L14Rik, Tas2r120, Or6n2, Or7g31, Sftpc, Speer3, Tacstd2, Or8b12c, Noto, Or8k1, Gm8633, Rap1a, Or51r1, Klk15, Ccdc148, Cmtm1, Hoxc8, Bmp10, Gsx2, 2300002M23Rik, 1700120C14Rik, Hoxa2,
Fgb, Gpr55, Or8d1b, Prg3, Ankrd2, Anxa10, Trim69, Hoxb8, Ap1m2, 1700121N20Rik, 4930545H06Rik, Serpina5, H2-M11, 4933417O13Rik, Tlx1, Or4g16, Pbsn, Ppp3r2, Psg18, Syna, Lax1, Spmip8, Or51ai2, Or2w4, Tas2r115,
Or2aa1, Cxcr2, Kif4-ps, Abhd16b, Eras, Defb23, Tektl1, Plekhn1, Mmp27, Calhm1, Btnl6, Fbxw18, Bpifb2, Defb47, Or10aa1, 1810021B22Rik, Or14j4, Hspb7, Taar7b, Apoa4, Magea6, Or8k23, 1700012A03Rik, Slc44a3, Vmn2r60,
Nfe2, Lum, Gm10684, Or11n2, Ihh, Neurog3, Acmsd, Orm3, 4930511M06Rik, Or10d3, Abhd8, Tmprss2, Tlr11, Adm2, Or52b4, Anks4b, Naaladl1, Krt36, Or52i2, Csrp3, Prss46, Pnpla5, 4930486L24Rik, Krt25, Fbxw22,
Or9q2, Gm10536, 4930567K20Rik, Or9r3, Gipc3, Or7g34, Or2w6, Chek2, Znrf1, Wfdc15a, Slc10a2, 4931430N09Rik, Or10a3, Ly6d, Spatc1, Gm8369, 4930571K23Rik, Gpr88, Or5p57, Gm7616, 8430423G03Rik, Or5v1b, CK137956, Zfp616, Or1j16,
AI197445, Igbp1b, Or10a48, 1700003D09Rik, Unc5d, Or1l4, Foxr1, Prom2, Noxa1, Vmn1r172, Trim50, Or2n1b, Or5p1, Or13p8, Or10j3, Gm7056, I830077J02Rik, 1700010B08Rik, Or10g3b, Cyp2a22, Cldn20, Pcdhga5, Slc28a2, 1700017G19Rik, Fabp4,
Taar9, Magea3, Tdpoz4, Galr3, Prg2, Or8g36, Slc5a1, Ear4, Or5b118, Tas2r136, Ptx3, Slc39a5, Fgr, Or8k18, Lzts1, Proc, Or13p10, Glyat, Or4d5, Or10a2, Gm6787, Hoxc10, Gm14092, Or9i1, 1700020N18Rik,
Ifne, Or10p21, Tmt1b, Klhl34, Spic, Or2ag19, Cav1, Cd3d, Col28a1, Cd70, 9530080O11Rik, Or1j12, Mmp1b, Alpk2, Or10ak13, Syt7, Tmco5b, Spag6, Gm5901, Gbx1, Or8b1, Spata16, Mos, Dnajb8, Or52z14,
Syt10, G530011O06Rik, Vmn1r171, Tmprss6, Iqub, Cimip5, Ca9, Or5bh3, Hoxd3, Or6k2, Or51f2, Baiap3, Oaz3, 4930552N02Rik, Or51a24, Or10j5, Fbxw26, Dnajc22, Bmp5, Chst9, Defb1, Gm11468, Prickle2, Or4d1, Or6c1b,
Slc28a3, Gm8221, Gm5485, Gm4598, 4930474N05Rik, 2310002L09Rik, 9030619P08Rik, Or52n4, Or6z3, Rhox9, Tnfsf9, H2-DMb2, Cyp4x1, Grap2, Or7a36, Sh2d1b1, 6530411M01Rik, Lrrc17, Rel, Nkx6-3, C4bp, Avpr2, Smtnl1, Ssxb1, Glt1d1,
Or4d10, Ceacam16, Hoxa13, Gm1110, Opn5, Retnlb, 4930474M22Rik, Or5b121, Ldhc, Adam24, Serpini2, Or14j3, Or10u4, 2010308F09Rik, Or6f1, Or9s18, Or2bd2, Wnt8b, Or13p4, Olfr43, Nrg3, Pcdha11, Itgb6, B3galt5, Dqx1,
Or7g16, Or10w1, Vmn2r104, Or4p20, Gm6760, Zscan5b, Colec12, Nmur1, Or4c104, Cyp2d10, Or2t47, Or8c13, Chac1, 4933405O20Rik, Vmn2r109, Gzmd, Or5al6, Klk13, Vmn2r62, Or9g4b, Or5b102, Or4f47, Treml1, 1700019M22Rik, Dnali1,
Or2b6, Pax5, Defb6, Sult2a7, Pldi, Il1rn, S100g, Cst7, Or5m10b, Itga2b, Otud6a, Rtl1, Clec1a, Gjd2os, Iqcj, Dpt, Or5aq1, Cyp3a11, Gm5891, Amh, 1700061I17Rik, Or14j5, Myh13, Or5b12b, Or5ar1,
Or4a47, Gm10220, 4930503E24Rik, Gpr15, 4931406H21Rik, Tmem182, Or5b119, Apol10b, 1700025C18Rik, Pla2g4c, Capsl, Ugt2a3, Vmn1r17, 1810034E14Rik, Prkg2, Kcnq3, Or4f62, Or4d2b, Adad2, Ak5, Cysltr1, Hsd11b2, Or6s1, Wnt2, Spmip2

Perturbed factor: Foxp1 (DataSet_11_044)
